Organism: Homo sapiens
Source: Enrichr library LINCS L1000 Chem Pert
Set type: genes differentially expressed after treatment with a drug or compound
Resource: https://clue.io/

Up-regulated or higher (110):
- ACOT11 (acyl-CoA thioesterase 11)
- ADCY9 (adenylate cyclase 9)
- AGL (amylo-alpha-1,6-glucosidase and 4-alpha-glucanotransferase)
- AHCYL2 (adenosylhomocysteinase like 2)
- AKR1C3 (aldo-keto reductase family 1 member C3)
- ALDOB (aldolase, fructose-bisphosphate B)
- ALMS1 (ALMS1 centrosome and basal body associated protein)
- APAF1 (apoptotic peptidase activating factor 1)
- ARHGAP28 (Rho GTPase activating protein 28)
- ATP6V1F (ATPase H+ transporting V1 subunit F)
- AURKA (aurora kinase A)
- BAIAP2 (BAR/IMD domain containing adaptor protein 2)
- BARX1 (BARX homeobox 1)
- BNIP3 (BCL2 interacting protein 3)
- BTF3P11 (basic transcription factor 3 pseudogene 11)
- C5 (complement C5)
- CA12 (carbonic anhydrase 12)
- CALCRL (calcitonin receptor like receptor)
- CAMKK2 (calcium/calmodulin dependent protein kinase kinase 2)
- CCDC144A (coiled-coil domain containing 144A)
- CCKBR (cholecystokinin B receptor)
- CCNA1 (cyclin A1)
- CD4 (CD4 molecule)
- CD80 (CD80 molecule)
- CDC14B (cell division cycle 14B)
- CDK16 (cyclin dependent kinase 16)
- CEP290 (centrosomal protein 290)
- CIB2 (calcium and integrin binding family member 2)
- CINP (cyclin dependent kinase 2 interacting protein)
- COCH (cochlin)
- COL18A1 (collagen type XVIII alpha 1 chain)
- COPS7B (COP9 signalosome subunit 7B)
- COPZ2 (coat protein complex I subunit zeta 2)
- CORO1A (coronin 1A)
- CRISP1 (cysteine rich secretory protein 1)
- CTNNA1 (catenin alpha 1)
- CTTN (cortactin)
- DIMT1 (DIM1 rRNA methyltransferase and ribosome maturation factor)
- DNAH3 (dynein axonemal heavy chain 3)
- DPF2 (double PHD fingers 2)
- EDA (ectodysplasin A)
- ENPP1 (ectonucleotide pyrophosphatase/phosphodiesterase 1)
- EPB41L1 (erythrocyte membrane protein band 4.1 like 1)
- EPHA3 (EPH receptor A3)
- EPS8L1 (EPS8 signaling adaptor L1)
- FPGS (folylpolyglutamate synthase)
- FRMPD1 (FERM and PDZ domain containing 1)
- GOLGA1 (golgin A1)
- HAB1
- HLX (H2.0 like homeobox)
- HNRNPH2 (heterogeneous nuclear ribonucleoprotein H2)
- IFT74 (intraflagellar transport 74)
- ITGA8 (integrin subunit alpha 8)
- ITSN1 (intersectin 1)
- KAZN (kazrin, periplakin interacting protein)
- KCNQ1 (potassium voltage-gated channel subfamily Q member 1)
- KIF18B (kinesin family member 18B)
- KIR3DL1 (killer cell immunoglobulin like receptor, three Ig domains and long cytoplasmic tail 1)
- LAMP2 (lysosome associated membrane protein 2)
- LHCGR (luteinizing hormone/choriogonadotropin receptor)
- MARCHF1 (membrane associated ring-CH-type finger 1)
- MELK (maternal embryonic leucine zipper kinase)
- MLLT11 (MLLT11 transcription factor 7 cofactor)
- MTERF3 (mitochondrial transcription termination factor 3)
- NARS1 (asparaginyl-tRNA synthetase 1)
- NAXD (NAD(P)HX dehydratase)
- NOTCH1 (notch receptor 1)
- NPEPL1 (aminopeptidase like 1)
- NPTN (neuroplastin)
- NR0B1 (nuclear receptor subfamily 0 group B member 1)
- NR0B2 (nuclear receptor subfamily 0 group B member 2)
- NR4A2 (nuclear receptor subfamily 4 group A member 2)
- OGDH (oxoglutarate dehydrogenase)
- PAGR1 (PAXIP1 associated glutamate rich protein 1)
- PATJ (PATJ crumbs cell polarity complex component)
- PGM1 (phosphoglucomutase 1)
- PKLR (pyruvate kinase L/R)
- PLEKHH3 (pleckstrin homology, MyTH4 and FERM domain containing H3)
- PLP1 (proteolipid protein 1)
- PLS1 (plastin 1)
- PLSCR2 (phospholipid scramblase 2)
- PLXNA1 (plexin A1)
- PLXNB1 (plexin B1)
- PROS1 (protein S)
- PTMA (prothymosin alpha)
- PTPRC (protein tyrosine phosphatase receptor type C)
- RALBP1 (ralA binding protein 1)
- REEP4 (receptor accessory protein 4)
- RELB (RELB proto-oncogene, NF-kB subunit)
- RETREG2 (reticulophagy regulator family member 2)
- RFPL2 (ret finger protein like 2)
- RIMS2 (regulating synaptic membrane exocytosis 2)
- RNASEH2A (ribonuclease H2 subunit A)
- RPA1 (replication protein A1)
- RREB1 (ras responsive element binding protein 1)
- SEPTIN6 (septin 6)
- SERPINB3 (serpin family B member 3)
- SLC29A1 (solute carrier family 29 member 1 (Augustine blood group))
- SLC30A10 (solute carrier family 30 member 10)
- SLC38A6 (solute carrier family 38 member 6)
- SLC38A7 (solute carrier family 38 member 7)
- SOD2 (superoxide dismutase 2)
- SPIDR (scaffold protein involved in DNA repair)
- SPINK2 (serine peptidase inhibitor Kazal type 2)
- SRC (SRC proto-oncogene, non-receptor tyrosine kinase)
- SRPK3 (SRSF protein kinase 3)
- STUM (stum, mechanosensory transduction mediator homolog)
- TEDC2 (tubulin epsilon and delta complex 2)
- TMEM97 (transmembrane protein 97)
- XK (X-linked Kx blood group antigen, Kell and VPS13A binding protein)

Down-regulated or lower (80):
AASDHPPT CCHCR1 ANGPT2 RAC2 JMJD6 CEBPB C11ORF48 DMAC2L GNPDA1 CD28 ACVR1 EIF3M EXO5 CISD1 BABAM2 CDHR1 CASP3 GATA3 MAPKAPK2 ASGR1 ADM ZNF232 GAPDH AIMP2 DOK4
KNG1 ZNF148 ATP6V1D PHKG2 RFX5 PDE4DIP AP3D1 TIMP3 DDX3X IL4R OXA1L TMEM258 CCDC81 ACYP2 DOCK6 BECN1 NUSAP1 AP1M2 GHITM ESRRG PTPN1 RPN1 BBS4 GET1 RECK
CEP104 ARL3 NUS1P3 SH3BP5 GLRX2 HEG1 GRIN1 DTX3 VCL CYP1A1 HHLA1 FDFT1 TSKU LPCAT4 LYRM1 CSPG5 CHM TUBB6 PRKAR1B B3GALT1 MYL9 NOSIP ATP6V0E2 EPHB1 ERLIN1
SUB1 CALY KCNK5 ARHGAP25 TOP2A

Gene set: CPC014 HA1E 6H-h7270-10.0
